# BATF KO MOUSE GSE54215 CREEDSID GENE 1523 UP

Organism: Mus musculus (genes given as human orthologs)
Source: ChEA3 benchmark signatures
Content: genes that go up after a single transcription factor is knocked out, knocked down or overexpressed (GEO study)

Genes (248):
ACP1, AHCY, ARL5A, ARPC1B, ARSB, ATP2B1, ATP5F1D, ATP5F1E, ATP5MC3, ATP5MF, ATP5PF, AURKAIP1, BAX, BCAP31, BCL2, BNIP3, BUD31, C1QBP, CALHM6, CAPG, CAPN2, CASP8, CCND2, CCT6A, CD2,
CD3D, CD47, CD48, CD52, CDK6, CDT1, CHCHD10, CHCHD2, CISH, CNDP2, CNP, COX4I1, COX5B, COX6A1, COX6B1, COX7A2, COXFA4, CRIP1, CRLF2, CTSS, CYBA, CYCS, DAD1, DBI, DEK,
DKC1, DRC1, EEF1E1, EFHD2, EIF3C, EIF3G, EIF3I, EIF5A, ELOB, EMC10, EMG1, EMILIN2, EOMES, ERH, F2R, FBL, FEN1, FKBP2, GADD45G, GALK1, GAR1, GBP7, GLRX5, GMNN, GPR171,
GRHPR, GSTP1, GVINP1, GZMB, H2AX, H2AZ1, H3-3B, HCST, HINT1, HMGN1, HNRNPA0, HPRT1, HSD11B1, HSP90AB1, HSPA5, ID2, IFI27, IFI35, IFITM1, IFNGR1, IL18R1, ISG20, KBTBD11, KCNK6, KLF2,
KLK8, LARP1, LAT, LGALS1, LGALS3, LILRB4, LPAR6, LSM4, LTA, LTB, MAGOH, MCTS1, MDH2, MRPL23, MRPL40, MRPS16, MRPS34, MYBBP1A, MYL10, MYL12A, MYL6, NDUFA12, NDUFA13, NDUFA3, NDUFA7,
NDUFA8, NDUFA9, NDUFB11, NDUFB3, NDUFB6, NDUFB7, NDUFB9, NDUFC1, NDUFV2, NDUFV3, NFKB1, NHERF1, NHP2, NKG7, NME1, NOP10, NOP56, NOP58, NSUN2, NUTF2, OAZ1, ODC1, P2RY14, PAM16, PARK7,
PCBP1, PCNA, PET100, PHB1, PIM1, PLAC8, POLR1D, POLR2K, POMP, PPDPF, PPIA, PPIB, PRELID2, PRNP, PRPF19, PRR13, PSMA2, PSMA4, PSMA5, PSMA6, PSMB10, PSMB2, PSMB5, PSMB6, PSMB8,
PSME1, PSME2, PSMG1, PTGES3, PTPN18, RANBP1, RASA3, RBM8A, RBMXL1, REEP5, REXO2, ROMO1, RPA1, RPIA, RPL13A, RPL19, RPL36, RPL36A, RPL36AL, RPL38, RPLP1, RPN1, RPS14, RPS15, RPS26,
RPSA, RRAS2, S100A13, SAP30, SARAF, SDHB, SEC61G, SEM1, SEPTIN9, SERPINB9, SF3B5, SFXN1, SGK1, SLC2A1, SLC30A4, SNHG6, SNRPB, SNRPD1, SNRPD2, SNRPE, SNRPG, SNU13, SNX17, SRP19, SRSF9,
SYCE2, TFRC, TGM2, THY1, TIMM13, TIMM23, TKT, TMEM256, TNFRSF18, TOMM5, TUBA1A, TUBA1B, TUBA4A, TXK, U2AF1, UBALD2, UQCC5, UQCR11, UTP3, VASP, VCPKMT, VIM, XBP1
